Organism: Mus musculus
Source: BioGRID ORCS
Library: Mouse Tumor Suppressor Gene (TSG) targeted library (Elledge, 2021) (CRISPRn, knockout, Cas9)
Format: Pool, positive selection
Genes scored: 472
Analysis: MaGeCK
Hit criterion: Score.3 (FDR) < 0.1
Study: Martin TD (2021), PMID 34529489

Hits (18):
- Ifngr2 (interferon gamma receptor 2): MaGeCK Score 9.74e-21
- Jak1 (Janus kinase 1): MaGeCK Score 6.06e-16
- Nf2 (neurofibromin 2): MaGeCK Score 1.17e-09
- Irf2 (interferon regulatory factor 2): MaGeCK Score 3.72e-07
- Kirrel1 (kirre like nephrin family adhesion molecule 1): MaGeCK Score 1.13e-06
- B2m (beta-2 microglobulin): MaGeCK Score 1.45e-06
- Fas (Fas cell surface death receptor): MaGeCK Score 5.08e-06
- Bicra (BRD4 interacting chromatin remodeling complex associated protein): MaGeCK Score 2.66e-05
- Ubr5 (ubiquitin protein ligase E3 component n-recognin 5): MaGeCK Score 2.66e-05
- Eloa (elongin A): MaGeCK Score 3.18e-05
- H2-Q10 (histocompatibility 2, Q region locus 10): MaGeCK Score 3.95e-05
- Taok1 (TAO kinase 1): MaGeCK Score 7.82e-05
- Tnrc6a (trinucleotide repeat containing 6a): MaGeCK Score 0.000106
- Ctnnd1 (catenin delta 1): MaGeCK Score 0.000138
- Fez2 (fasciculation and elongation protein zeta 2): MaGeCK Score 0.000201
- Axin1 (axin 1): MaGeCK Score 0.000254
- Pawr (pro-apoptotic WT1 regulator): MaGeCK Score 0.000372
- Pten (phosphatase and tensin homolog): MaGeCK Score 0.000532

Screen: Tumor cell survival in the presence of CD8+ T cells in C57BL/6 mouse pancreas cells expressing full-length ovalbumin, OT-I T cells 0.1 Ratio of effector cells/target cells
Hit genes are enriched upon KO in C57BL/6 mouse pancreas cells expressing full-length ovalbumin exposed to cytotoxic OT-I CD8 cells at a ratio of 0.1 to 1
Cells: C57BL/6 mouse pancreas cells expressing full-length ovalbumin (Pancreatic Cell Line)
Setup: T cell exposure, 6 Hours, OT-I T cells 0.1 Ratio of effector cells/target cells
Phenotype: cell proliferation
